Organism: Homo sapiens
Source: Enrichr library RNAseq Automatic GEO Signatures Human
Set type: genes differentially expressed between conditions of a GEO RNA-seq study

Up-regulated or higher (250):
CENPN, NUF2, IL12RB2, STRIP2, CDCA7L, GALM, MTHFD2, LDLR, IKZF2, IL1RN, CCRL2, NUSAP1, HLA-DPB1, SSTR3, CIAO2A, FAM184A, KIF23, SLC35F2, SPRED1, GADD45A, YOD1, IL21R, RFX5, HARBI1, ZC3H12C,
TXNDC11, RPL17P51, RYBP, CSF2RB, CNKSR2, HBD, FLNB, TNFRSF18, RHBDD2, CTTNBP2NL, CREB3L2, OAS1, SAT1, ASB2, BTN2A2, LGALS3, CAPS2, CPOX, PARD6G, PSMB8, GBP2, STAM, CD38, TCF4, CALML3,
CLIP1, LEPROT, ZNF602P, AIF1L, REC8, IPCEF1, HLA-DRB1, IL1R1, MAP2, MGST2, HAP1, MOB1B, NETO2, TBC1D8, CLNK, IL15RA, RBM47, SLC16A1, FAM135A, RTKN2, FAM156B, UTS2, TNFRSF9, GTSF1L, ARG2,
TNFRSF13B, MAN1A2, HLA-DRA, LRRC61, LY75, SPATS2L, RP11-62H7.2, RP11-383G10.3, CDCA2, DNAH8, AKIRIN2, EDNRB, SLC11A2, TEX21P, BCL3, KIF20B, LRRC32, KNL1, SKAP2, PHF19, IL2RA, GTF3C6, LAIR2, NRIP1, GBP5,
CD74, FLVCR2, ACTG2, MXD4, GCNT1, FAM53B, HLA-DOA, USP15, VPS54, MZB1, STIMATE, ACP5, WSCD2, TRAF1, SETD7, APLP2, ATP1B1, ABI3, PTPRJ, TTN, ZNF821, ZNF280C, RP11-874G11.1, GLRX, RASAL1,
UGP2, STARD7, ZNF691, HBB, CALML5, HBA1, AF165138.7, KRT2, BATF, TBC1D4, PCYOX1L, CPXM1, RAMP2, C19orf38, ACTN4, USP51, RPS27L, LAPTM4B, AK4P1, HPSE, F5, HPGD, NSRP1P1, CRADD, HNRNPA1P21,
RBBP8, FANK1, HACD1, TMPRSS6, JAKMIP1, RP11-432B6.3, CD79B, ISOC1, FDPS, RAB40A, ANP32A, IL2RB, ATP6V0A1, TMEM86A, LGALS7B, VDR, SPRED2, GRK3, CEP55, GNPTAB, EHMT1, PDE4A, MELK, EIF3CL, PARK7,
VCF1, STX1A, BTG3, TMPRSS5, DNPH1, IGFALS, TMPRSS3, IL32, TMT1A, PTER, FOXP3, PLAGL1, TRAF3, HS3ST3B1, LMCD1, C5, FCRL3, SLC41A2, CCR8, PLA2G4C, CYP27A1, CCDC141, PHKB, TSPAN33, CARD16,
ZBTB32, TIGIT, LINC02694, RAB33A, KRT14, OR2A7, ARHGEF12, TYMP, VAMP5, BRCA2, DNAAF4, NLRC4, IL1R2, CIP2A, INPP5F, TNFRSF1B, KAT2B, RAD54L, LAYN, BEX3, ADAM12, ADPRH, GRSF1, ENTPD1, HIVEP3,
CCNG2, HLA-DPA1, NLRP2, BEND4, TNFRSF8, CENPE, AK3, ZMYND8, POLQ, AC006042.8, WDR26, CUEDC2, DOCK6, H3C8, HLA-DMA, SNHG33, PPP1R3F, TSPAN5, SELP, CASP1, SERPINB9, C3AR1, NXT2, ASPM, TMEM273

Down-regulated or lower (250):
ADAMTS10, ZEB2, ZNF8-ERVK3-1, SMKR1, GNAO1, GLIS3, RASA3, THEMIS, ENPP4, SOWAHD, DTX4, KLF3, DHRS3, BRCC3P1, UBXN10, IFT70A, NR3C1, SH3BGR, ZFP36L2, MCOLN2, ABHD17C, SMARCA2, MYBL1, PTGDR, GALNT12,
CCL5, QPCT, WNT1, MID2, GPR171, SH3RF3, CYB561, NCKAP5L, B4GALT4, STAP1, RP11-365D9.1, RNF144A, SLC17A3, GIMAP7, ABCA11P, GAS2L1, AL049829.1, GNL3LP1, FAM222A, CTD-2331H12.8, CD300A, GAB3, PKD1L1, ESR1, CCR7,
NHSL2, ZNF280B, HNRNPCP1, PLAC8, RP11-697E2.6, DPP4, KCNA3, TMIGD2, AC007325.4, ITGA1, ZNF502, TLR1, MYO1D, BIVM-ERCC5, ARHGEF16, TCEA3, TRPA1, IGFBP4, FGF9, WWC2, AK3P5, LMTK1, KCNH4, RALGPS2, RP11-23J9.7,
PFKFB4, BCAT1, PALM2AKAP2, CD8A, ELOVL4, EIF3EP1, MCUB, TRPC1, AL365181.1, CALY, ALOX5AP, EPHA1, LNP1, KIFC3, COLGALT2, ARHGEF11, CTD-3074O7.11, CDK5R1, MAN1C1, PPFIBP2, TSHZ3, C12orf42, RIBC1, TUBA8, STK17A,
EFNA3, GIMAP5, WNT10B, ADA2, BBS2, ZNF165, CTD-3092A11.1, PPIAP19, PTGER2, JAM3, GPAT2, ABCD3, CYRIA, EEF1DP3, CLECL1, PDE4D, TYROBP, SLC19A2, MED13L, CACNA1I, PELI2, TNFSF8, CXCR4, CEP70, CCDC112,
FCRL6, TMPPE, VCAN, MTSS1, LRATD2, DNAI2, ZNF300, OGFRL1, ENC1, TMEM64, ANK3, ANXA1, RBFOX2, ARHGEF3, MBNL3, KLRB1, CAPN5, IGFL2, TRBV1, DNAI3, GZMA, ADAM11, KDF1, JHY, PDGFB,
KLF2, GPA33, NECTIN3, WNT7A, ZNF204P, CRACDL, QTMAN, HHAT, RP3-509L4.3, ACSL6, OSBPL5, MAP10, IFT70B, TRGV9, ACVR1C, ZFP69B, B4GALT6, RP11-140L24.4, KCNQ3, FKBP5, MAP2K6, GS1-259H13.13, ARHGAP26, CD86, KIR3DL2,
ATP6V0A4, PPIAP2, AFAP1, DKK3, SLC44A3, CHST10, STOM, GIMAP8, ADAM22, ARHGAP32, FSBP, HOOK1, CD244, ETNK2, STX3, AGAP10P, P2RY8, PRTFDC1, CHD7, SPIN4, ALOX5, RP11-146B14.1, BFSP1, SERPINA1, PAX6,
LARGE2, RIPOR2, NTRK2, FBP1, MPP7, IL7R, PTPRO, HIVEP2, GLS2, ZNF239, TCF7, TSHZ2, NFIA, VIPR1, RP11-632K20.2, VSIG1, ZFYVE9, MRC1, ACE, GIMAP4, AXIN2, TSPAN2, ERMP1, NMNAT3, MAMLD1,
TTC24, GNAZ, NLRP3, TC2N, AC004893.10, MBP, INKA1, GCK, ROBO3, ST6GALNAC3, NELL2, CRYBG1, PRR5L, DISP3, RPL9P2, NEFL, SLC22A5, ALDH1A3, CRYBG2, ERN1, SCML1, TSPAN18, RPL5P23, ADAMTS6, TRAT1

Set: Skin Tregs Teffs Cutaneous GSE139372 1
Study: GSE139372
